Organism: Homo sapiens
Source: Harmonizome dataset Tahoe Therapeutics Tahoe 100M Perturbation Atlas
Set type: drug perturbation
Association: gene-drug perturbation associations by differential expression of gene following drug perturbation
Measurement: gene expression by RNA-seq

Increased expression (80):
PDE10A, STC1, EGFR, VGF, THSD4, NDRG1, LAMA4, PGK1, MDM2, RUNX1, FAM13A, ERO1A, HNRNPA2B1, AKAP12, LUC7L3, NKD1, SLTM, ANKRD12, AKT3, MED13, TMEM123, ASPH, RORA, GNPDA1, ERRFI1,
PARD3, ERC2, SAMD4A, POTEF, ANKRD11, RAD51B, RBM39, KTN1, GOLGA4, GRB10, WSB1, ANKRD17, NCOA3, CEMIP, DST, HNRNPC, ZFAND3, ADAMTS6, PEG10, KMT2E, PDE4D, SPAG9, TRIO, MAML2, MYCBP2,
ZNF292, PCBP2, IGF2BP3, NALF1, NCOR1, ATXN1, ROBO2, EFNA5, TEAD1, EEF2, DSCAM, CDK6, MYO1E, SETD5, ARIH1, HSP90AB1, GPATCH2L, TPM4, RNF213, MCL1, RPS6, DTNA, HMGA2, SP100, ZSWIM6,
EIF1, PPP2R5C, PACS1, DDX56, ARID4B

Decreased expression (100):
- RPS16 (ribosomal protein S16)
- JMJD1C (jumonji domain containing 1C)
- FNDC3B (fibronectin type III domain containing 3B)
- UBR5 (ubiquitin protein ligase E3 component n-recognin 5)
- GMDS (GDP-mannose 4,6-dehydratase)
- PABPC1 (poly(A) binding protein cytoplasmic 1)
- NAV2 (neuron navigator 2)
- YWHAE (tyrosine 3-monooxygenase/tryptophan 5-monooxygenase activation protein epsilon)
- SNX9 (sorting nexin 9)
- PTMA (prothymosin alpha)
- CDC42BPA (CDC42 binding protein kinase alpha)
- HSP90B1 (heat shock protein 90 beta family member 1)
- ITGA6 (integrin subunit alpha 6)
- RPS8 (ribosomal protein S8)
- AGAP1 (ArfGAP with GTPase domain, ankyrin repeat and PH domain 1)
- ITGB1 (integrin subunit beta 1)
- PPFIBP1 (PPFIB scaffold protein 1)
- RPL19 (ribosomal protein L19)
- RPL12 (ribosomal protein L12)
- ANXA2 (annexin A2)
- HSPA5 (heat shock protein family A (Hsp70) member 5)
- ZBTB20 (zinc finger and BTB domain containing 20)
- RPL23 (ribosomal protein L23)
- NF1 (neurofibromin 1)
- BBX (BBX high mobility group box domain containing)
- NCKAP1 (NCK associated protein 1)
- IMMP2L (inner mitochondrial membrane peptidase subunit 2)
- EXT1 (exostosin glycosyltransferase 1)
- STAG2 (STAG2 cohesin complex component)
- TPT1 (tumor protein, translationally-controlled 1)
- SLC38A1 (solute carrier family 38 member 1)
- SMG1 (SMG1 nonsense mediated mRNA decay associated PI3K related kinase)
- MACF1 (microtubule actin crosslinking factor 1)
- ARFGEF2 (ARF guanine nucleotide exchange factor 2)
- UBE2K (ubiquitin conjugating enzyme E2 K)
- IGFBP3 (insulin like growth factor binding protein 3)
- PLCB1 (phospholipase C beta 1)
- LMO7 (LIM domain 7)
- PPP2R2A (protein phosphatase 2 regulatory subunit Balpha)
- ARHGEF12 (Rho guanine nucleotide exchange factor 12)
- LAMB3 (laminin subunit beta 3)
- CARD16 (caspase recruitment domain family member 16)
- FNDC3A (fibronectin type III domain containing 3A)
- GAPDH (glyceraldehyde-3-phosphate dehydrogenase)
- MT2A (metallothionein 2A)
- RPL26 (ribosomal protein L26)
- CANX (calnexin)
- CADM2 (cell adhesion molecule 2)
- ENO1 (enolase 1)
- RPLP2 (ribosomal protein lateral stalk subunit P2)
- SLC35F3 (solute carrier family 35 member F3)
- SMYD3 (SET and MYND domain containing 3)
- TANC2 (tetratricopeptide repeat, ankyrin repeat and coiled-coil containing 2)
- MYO1B (myosin IB)
- VIM (vimentin)
- ARHGAP32 (Rho GTPase activating protein 32)
- ATP11A (ATPase phospholipid transporting 11A)
- ATRX (ATRX chromatin remodeler)
- MYO10 (myosin X)
- FN1 (fibronectin 1)
- ARHGAP29 (Rho GTPase activating protein 29)
- ZNF608 (zinc finger protein 608)
- AFF4 (ALF transcription elongation factor 4)
- HUWE1 (HECT, UBA and WWE domain containing E3 ubiquitin protein ligase 1)
- SND1 (staphylococcal nuclease and tudor domain containing 1)
- TCF7L2 (transcription factor 7 like 2)
- ARRDC3 (arrestin domain containing 3)
- UBE2Z (ubiquitin conjugating enzyme E2 Z)
- RPLP1 (ribosomal protein lateral stalk subunit P1)
- YWHAB (tyrosine 3-monooxygenase/tryptophan 5-monooxygenase activation protein beta)
- EGR1 (early growth response 1)
- FLNB (filamin B)
- PUM2 (pumilio RNA binding family member 2)
- FTH1 (ferritin heavy chain 1)
- TMSB10 (thymosin beta 10)
- RPL37 (ribosomal protein L37)
- KHDRBS1 (KH RNA binding domain containing, signal transduction associated 1)
- MYO5B (myosin VB)
- MYOF (myoferlin)
- LPP (LIM domain containing preferred translocation partner in lipoma)
- HNRNPU (heterogeneous nuclear ribonucleoprotein U)
- TNKS (tankyrase)
- HNRNPK (heterogeneous nuclear ribonucleoprotein K)
- HSPH1 (heat shock protein family H (Hsp110) member 1)
- SPATA13 (spermatogenesis associated 13)
- NPC1 (NPC intracellular cholesterol transporter 1)
- ZCCHC7 (zinc finger CCHC-type containing 7)
- SGIP1 (SH3GL interacting endocytic adaptor 1)
- FNIP1 (folliculin interacting protein 1)
- VCL (vinculin)
- GOLGB1 (golgin B1)
- WASF2 (WASP family member 2)
- HERC4 (HECT and RLD domain containing E3 ubiquitin protein ligase 4)
- FMNL2 (formin like 2)
- EZR (ezrin)
- BIRC6 (baculoviral IAP repeat containing 6)
- LRBA (LPS responsive beige-like anchor protein)
- ACSL3 (acyl-CoA synthetase long chain family member 3)
- VMP1 (vacuole membrane protein 1)
- SMURF1 (SMAD specific E3 ubiquitin protein ligase 1)

Gene list: Daptomycin_NCI-H596
Daptomycin perturbation in NCI-H596 cell line (Tahoe Therapeutics)
